# Dissociating Inflammation Case Interleukin-17A GSE122305 3

Organism: Homo sapiens
Source: Enrichr library RNAseq Automatic GEO Signatures Human
Set type: genes differentially expressed between conditions of a GEO RNA-seq study

Up-regulated or higher (250):
ABI3BP, AC004980.7, ACER3, ACSL4, ADAMTS4, ADAMTS9, ADGRA3, ADIRF, ADORA2A, ADRB2, AGRN, AHR, AJAP1, AKR1B1, ALDH1A3, AMPD3, ANTXR2, ANXA1, ANXA3, APOBEC3A, ARG2, ARHGAP26, ARSJ, ARTN, ASAP2,
ATP13A3, ATP1B1, BCAT1, BEST1, BID, BMAL2, BTN2A1, C1orf122, C1QTNF1, C3, CA8, CALB1, CCDC24, CCDC71L, CCL2, CCL20, CCL22, CCL5, CD274, CD82, CDC20, CDK6, CEACAM6, CHPF, CHRNB1,
CHST2, CLDN12, CLDN17, CLDN7, CLMB, COTL1, CPD, CPED1, CRIM1, CSTB, CTSS, CXCL1, CXCL10, CXCL2, CXCL5, CXCL6, CYP27B1, DEFB4A, DEFB4B, DMXL2, DNAJB5, DNAJC3, DOCK5, DSCAM, EDN1,
ENPP4, ENTPD4, EPB41L3, EPHA2, FCHSD1, FCRLA, FEZ1, FKBP14, FNDC3B, FRMD4A, GBP1, GBP4, GCH1, GLIS3, GPAT3, GPR42, HAPLN3, HAS3, HBEGF, HECW2, HHLA1, HMGN2P46, HMOX2, IGFBP7, IL11,
IL1A, IL1B, IL1R2, IL23A, IL36A, IL36G, INSIG1, IRAK2, IRAK3, IRF1, ISM1, KIRREL1, KIRREL2, KLF9, KYNU, LAMA3, LAMC2, LIPG, LMO4, LRRK1, MEIS1, MFSD2A, MRAS, MRPS24, MSX2,
MT2A, MYO1B, NBN, NCF2, NDP, NDRG2, NFKB1, NFKB2, NFKBIA, NFKBIZ, NINJ1, NPHS1, NRP2, OR2I1, OSGIN2, OSTM1, OVOS2P, P2RX4, PC, PDE4B, PDZRN3, PHLDA1, PHLDA2, PIM2, PLA2G4A,
PLAT, PNKD, POMGNT1, POU2F2, PPM1H, PRICKLE4, PRSS22, PSME2, PTPRE, RAC2, RAP1GAP, RASD1, RASGEF1B, RCAN1, RDH10, RELT, RFX5, RGS5, RHCG, RP11-726G1.1, RPL39L, RSAD1, RTTN, S100A2, SALL1,
SAT1, SCGB3A2, SDC4, SEC24D, SELE, SERPINB1, SERPINB2, SERPINB4, SERPINB9, SH3RF3, SLC11A2, SLC18B1, SLC20A1, SLC20A2, SLC25A37, SLC2A6, SLC39A14, SLC39A8, SLC43A2, SLC44A3-AS1, SLC75A1, SLC7A5, SLC7A7, SLC9B2, SLFN5,
SOCS1, SOD2, SPRR2A, SPRR2C, SPRR2F, SQOR, ST3GAL1, ST3GAL4, STAT4, STEAP1, STRIP2, STUM, TBC1D9, TGFA, TIMM50, TMEM132A, TMEM171, TMSB10, TNFAIP2, TNFAIP3, TNFAIP6, TNFRSF10D, TNIP1, TRAF1, TRAF3,
TRAF4, TRIM36, TRPA1, UBD, UBE2S, UBE2SP2, UPP1, USB1, UXS1, VGLL1, VNN1, VNN3P, VSIG2, VSIR, WFDC2, WNT5A, WTAP, ZBED2, ZC3H12A, ZC3H12C, ZEB2, ZNF219, ZNF462, ZNF697, ZP4

Down-regulated or lower (250):
AADACL2, ABHD6, AC007325.2, AC025335.1, ACAD9, ACER1, ACP3, ADCY7, ADGRF2P, ADGRF4, ADTRP, ALOX12, ANKH, ANXA9, ARL4A, ARL5A, ARPIN, ASAP3, ASGR2, ASPG, ASPRV1, ATP10B, ATP7A, AZGP1, AZGP1P1,
BICD2, BLMH, BPIFC, C3orf52, C8orf74, CAMK1D, CASP14, CCDC120, CCDC85C, CCSAP, CD207, CDKN2B, CENPT, CES4A, CGN, CHP2, CHRNA9, COBL, CORO1A, CPT1C, CRNN, CSNK2A2, CST6, CTD-2021K4.1, CTNNBIP1,
CXADR, CYB561D1, CYP4F2, DEGS1, DGAT2, DLX3, DLX5, DSC1, DSC3, DSG1, EBPL, EFNA3, EGLN3, EGR3, ELMOD1, ELOVL4, ELOVL7, ENDOD1, EPHA4, EPHB6, EPPK1, EPS8L1, EVL, EXPH5, F2RL1,
FADS6, FAM110A, FAM25A, FAM25BP, FBXW7, FCER1A, FCGBP, FCGR3A, FCHO1, FETUB, FLG, FLG2, FOXN3, FRMD4B, FRMPD1, FYCO1, GALK1, GAN, GATA3, GATB, GDE1, GGCT, GLB1L2, GLCCI1, GNAI3,
GPLD1, GPRIN2, GPT, GPT2, GRAMD1C, GREM1, GSN, HAL, HLA-DQB2, HLF, HOMER2, HPGD, HPS4, HS3ST6, HSDL2, HTR3A, IDE, IGSF10, IL22RA1, ITGB5, IVL, KCNK7, KIAA0513, KLF5, KLF8,
KLHDC8B, KLK7, KPRP, KRT1, KRT10, KRT77, LCE1B, LCE1C, LCE1E, LCE1F, LCE2B, LGALS7B, LIPM, LIPN, LMO7, LORICRIN, LPIN3, LRATD1, LY6G6C, LYNX1, LYPD5, MAF, MAP2, MINDY1, MLIP,
MPP7, MTA3, MUC15, MXRA5, MYCL, MYRFL, NCCRP1, NFE2, NFE2L3, NOL3, NOP53, NPAS1, NRTN, NXPH4, OSBPL6, P2RY13, PAQR7, PCSK6, PGM2, PHAF1, PHETA1, PHYHD1, PLAGL1, PNPLA1, PODNL1,
POF1B, PRODH, PROS1, PSAPL1, PTPN3, PXMP4, RAB27B, RALBP1, RASA4CP, RASAL1, RELCH, RNF141, RORA, RORC, RP11-196G11.1, RP11-295K3.1, RP11-566K11.2, RPS6KB2, RTN3, RUNDC3A, RXRA, SCEL, SCPEP1, SDR16C5, SEMA4G,
SEPTIN5, SEPTIN8, SERPINA12, SERPINB12, SH3GLB2, SH3RF2, SLC15A1, SLC16A14, SLC30A1, SLC37A2, SLC39A2, SLC45A4, SLC46A2, SLC52A3, SLURP1, SNX21, SPACA9, SPN, SPTLC3, STX12, SYNGR1, TCHHL1, TCN1, TEX2, TEX264,
TGFBI, TGM5, THEM5, TINCR, TIPE3, TLCD2, TMEM254, TMEM86A, TMEM91, TMPRSS4, TOM1L2, TPPP3, TRIM10, TRIM62, TUBB2A, TUFT1, TYRO3, UGT1A6, VAV3, VSIG10L, VWA3A, VWA5A, XKRX, ZBTB7C, ZNF800

Study: GSE122305
